# CRCGN017_MCF10A.TP53.M_24H:I17

Organism: Homo sapiens
Source: Harmonizome dataset Carcinogenome Chemical Perturbation Carcinogenicity Signatures
Set type: small molecule perturbation
Association: gene-small molecule perturbation associations by differential expression of gene following small molecule perturbation
Measurement: gene expression by L1000 assay

xylene mixture (60% m-xylene, 9% o-xylene, 14% p-xylene, 17% ethylbenzene) 32.27 um perturbation at 24 h in MCF10A.TP53.M (Carcinogenome)

Increased expression (29):
- DYRK3 (dual specificity tyrosine phosphorylation regulated kinase 3)
- ABHD4 (abhydrolase domain containing 4, N-acyl phospholipase B)
- AGL (amylo-alpha-1,6-glucosidase and 4-alpha-glucanotransferase)
- CXCR4 (C-X-C motif chemokine receptor 4)
- TSPAN6 (tetraspanin 6)
- OLFML2B (olfactomedin like 2B)
- AGR2 (anterior gradient 2, protein disulphide isomerase family member)
- GPRC5C (G protein-coupled receptor class C group 5 member C)
- NFATC3 (nuclear factor of activated T cells 3)
- TSPAN1 (tetraspanin 1)
- NT5C (5', 3'-nucleotidase, cytosolic)
- HSPA4L (heat shock protein family A (Hsp70) member 4 like)
- TCN1 (transcobalamin 1)
- MYBPC1 (myosin binding protein C1)
- ATP5MC1 (ATP synthase membrane subunit c locus 1)
- ALOX5AP (arachidonate 5-lipoxygenase activating protein)
- ABCD3 (ATP binding cassette subfamily D member 3)
- SFXN1 (sideroflexin 1)
- CXXC1 (CXXC finger protein 1)
- GOLPH3L (golgi phosphoprotein 3 like)
- RIC8B (RIC8 guanine nucleotide exchange factor B)
- MSRB1 (methionine sulfoxide reductase B1)
- SLC41A3 (solute carrier family 41 member 3)
- HBA1 (hemoglobin subunit alpha 1)
- NIP7 (nucleolar pre-rRNA processing protein NIP7)
- PRH1 (proline rich protein HaeIII subfamily 1)
- PROS1 (protein S)
- COPS7A (COP9 signalosome subunit 7A)
- FTO (FTO alpha-ketoglutarate dependent dioxygenase)

Decreased expression (215):
PMM2 IARS2 TUBB6 KRT14 GNAS PSMB8 ATG3 SLC7A5 RGS2 SLC35A5 KRT37 CALM2 UNC5C CD200 CCDC177 GPR22 TMOD2 NIPSNAP3B LATS1 MGAM2 GABRA1 DNASE1 PEDS1 ENTREP2 NOTCH4
BASP1 ADAMTS6 MMP16 NLGN4Y LOC102723713 LGALS13 SERPINI2 SRP9 DEFA5 CPAMD8 CNKSR2 CCR8 OR7A5 MAGEB4 SOX11 LRRTM4 EPPIN GABRA6 LCT SYT13 DEFA6 HTR1F STON1-GTF2A1L ZNF80 PDE5A
VAX2 SRY ZPBP MINAR1 USP29 FGF7 RASSF8 SPO11 FAM13C SLC25A30 COLEC10 MTMR7 COPS7B CRYGB HTR1D TSPAN2 NLGN1 KRT36 GFM1 GALR1 IAPP DDX4 ZNF493 SLC20A1 PAPOLB
RAB3GAP2 CYLC2 PNLIPRP2 LOC124907012 GSTT4 MAB21L4 ATP1B3 GML CCDC102B SPATA1 MROH9 SP4 SYN2 GCNT4 SPAM1 RAVER2 PRKN NALF1 MC4R IL21 PPEF2 AMELX BTC ADAM29 CHST7
TMEM186 ADGRL4 CPA1 PGRMC2 CYP11B1 EGFL6 PEX5L MORC1 SLC18A1 OAT SYCP1 REG3A ZNF280A TRIM49D2 RARS1 OR1A2 GRIK3 LCOR ZNF492 ELOA2 PPARGC1B ZNF223 STXBP5L EMC7 CCDC121
MRGBP REG1A NSUN7 ATP8B3 FMO3 DLGAP2 B3GALT2 KCNJ10 TSSK1B THAP9 ADAMTS20 WDR26 HTR2A CDH20 PTGIS MCF2L2 CNTRL HTR3B CLEC4E KRT24 CUZD1 NPTX1 CNTNAP1 RAPGEF4 KLHL11
ZNF529 SPACA1 HRH4 SMARCA1 TULP2 KCNJ13 AGBL3 ZNF37A ADAM21 BMP8B TAGLN3 CRISP1 SCN2A BMPR2 RAP1B CHRM5 TLL1 KCNK2 LOC100996709 ABCD2 CORT LIMD2 FAM135A GNGT1 EGR4
ZNF345 SOX18 RIT2 IFNA1 ZNF675 EXOC6B FXYD7 KLHL4 ZNF157 SPICE1 PHOX2B EMILIN2 COL8A1 TBR1 TAS2R1 PRDM9 GTPBP10 RIPPLY3 PABPC1 CA5B CYP2C19 OPCML GCM2 AJAP1 CCDC144A
KLHL3 RIMS1 DIAPH3 OR1E1 NKX3-2 LAG3 NUDT13 TAS2R3 CFAP68 CCNK ZNF214 BEAN1 PRSS3 FOLH1 EDDM3B
